# BRD-K81209159_HERNIARIN_HA1E_24.0_h_10.0_um

Organism: Homo sapiens
Source: Harmonizome dataset LINCS L1000 CMAP Signatures of Differentially Expressed Genes for Small Molecules
Set type: small molecule perturbation
Association: gene-small molecule associations by differential expression of gene following small molecule perturbation
Measurement: gene expression by L1000 assay

Increased expression (35):
- SCGB2A1 (secretoglobin family 2A member 1)
- ADCY1 (adenylate cyclase 1)
- RGCC (regulator of cell cycle)
- CD24 (CD24 molecule)
- AMIGO2 (adhesion molecule with Ig like domain 2)
- MMP9 (matrix metallopeptidase 9)
- MMP7 (matrix metallopeptidase 7)
- JAG1 (jagged canonical Notch ligand 1)
- PPFIBP2 (PPFIB scaffold protein 2)
- BCL11A (BCL11 transcription factor A)
- IPO13 (importin 13)
- SPRED2 (sprouty related EVH1 domain containing 2)
- CD200 (CD200 molecule)
- PON3 (paraoxonase 3)
- PEG3 (paternally expressed 3)
- CA2 (carbonic anhydrase 2)
- STEAP3 (STEAP3 metalloreductase)
- TSPYL5 (TSPY like 5)
- IGL (immunoglobulin lambda locus)
- RTN1 (reticulon 1)
- CLDN8 (claudin 8)
- ARNT2 (aryl hydrocarbon receptor nuclear translocator 2)
- TNFRSF21 (TNF receptor superfamily member 21)
- 1060P11.3
- IGHM (immunoglobulin heavy constant mu)
- SORL1 (sortilin related receptor 1)
- MAOA (monoamine oxidase A)
- PELI1 (pellino E3 ubiquitin protein ligase 1)
- SCGB1D2 (secretoglobin family 1D member 2)
- PLEKHJ1 (pleckstrin homology domain containing J1)
- PLA2G4A (phospholipase A2 group IVA)
- FABP6 (fatty acid binding protein 6)
- SPRY2 (sprouty RTK signaling antagonist 2)
- PMM2 (phosphomannomutase 2)
- LOC100505650

Decreased expression (39):
ADAM12, AK4, AKR7A2, ATP6V0E1, BAG2, CDH2, CLU, CRISPLD2, EDNRB, FHL1, GGH, GPM6B, HSPB8, ID2, IFITM1, IGHMBP2, IL6ST, LGALS3BP, LOX, MCUR1, MNAT1, MRPS30, MSRB2, NBL1, NFIB,
NREP, PLAC8, QDPR, RPL27A, RPL37A, RPL38, RPS11, S100A2, SFN, SORD, SUB1, TENT5A, TFF3, TYRP1
